# PROCA1

Organism: Homo sapiens
Source: CM4AI KOLF21J CRISPRi Gene Perturbation Atlas, Harmonizome

Up-regulated genes (211):
DMXL2, CRYAA, VPS37A, RPS21, NOVA1, THEM5, MYH6, SRI, BLNK, ZBTB1, GJD2, SSTR4, RNF115, FBXO40, C3orf18, CLDN16, PDIA2, F2RL3, RBL2, FAM186A, PCDHB11, PRR22, PMF1, DPEP1, GABRR1,
SLC25A18, CYP2W1, PMCH, TMEM86A, ADRA1A, C16orf86, VASH1, AKAP1, C9, NRGN, MGAM, CFAP184, C2orf72, ANGPTL3, AWAT2, DMBX1, LRIF1, BRPF3, PROC, ELOA2, SLC13A1, TNP2, OR52P1, CCN5, DEFB109B,
KCNA2, DAO, HBG2, CLCA2, GPN3, TDO2, EDAR, S100G, COPZ2, CAPS, GP5, ETV2, GSTT4, PITX2, CIMAP1A, MAP2K7, NCBP2, PNLIPRP2, SLC38A3, NOTCH2NLR, IRX1, CLDN19, LSP1, SELENOV, HMGB4,
IRX5, COPE, NLRP3, SLC46A1, C16orf78, KRT17, MED15, ELMO3, SRD5A2, ABCA8, GOLGA6A, UTS2B, IL21R, MIXL1, OIT3, EMSY, NEUROD2, C10orf53, BEST3, MT1H, NOTUM, GPR149, NPBWR1, STPG3, TMEM190,
HCFC1R1, OTUD6A, SRPX, ST6GALNAC2, SMIM23, PMS2, INPP4B, ARL5C, ATP1A4, SDR9C7, ERVV-1, TAS2R19, LY6G6D, SLC6A1, SPEF1, LMX1B, GBP3, HMX1, LCN10, ZNF574, NPC1L1, CYP4F12, OSR2, TNNI1, SLF2,
DPEP2, RBP5, ATXN7L2, F5, ASB17, SYNGR4, IL1R1, SERPIND1, PTGFRN, SLC35G5, MS4A8, ALLC, PCDHGA4, ANKRD40CL, C1orf146, GREM1, TTC32, ELSPBP1, TRIR, STPG4, CFAP100, STEEP1, METTL17, CDH16, MUC5AC,
PTPRB, INSRR, DBX1, SERPINC1, GREP1, PSG8, FAM168B, PCDHGA3, TLE6, DNAJB13, FASTK, PDYN, ATP5MG, SLC22A13, HBE1, FMR1NB, RAB11FIP2, STX11, NTRK1, NUTM2B, ADGRF5, SLC6A2, FRMPD3, LY6K, H2BK1,
DNAI2, FSHR, CDR2, PCDHB12, TAS1R2, LOC124905976, PLGLB2, STING1, CYP46A1, CLRN1, S100B, PARD3, OR8D4, C1QTNF9B, SIL1, SOWAHA, ADIRF, BHMT2, VPS4A, SOX18, MEIKIN, ERMARD, RERGL, LPO, LRRC71,
YIF1B, CHRM4, PPP2R5E, NANOS3, RAB8B, H4C14, PLGLB1, MPND, SULT2A1, KRTAP5-10, ULK2
